Organism: Mus musculus (genes given as human orthologs)
Source: ChEA3 benchmark signatures
Content: genes that go down after a single transcription factor is knocked out, knocked down or overexpressed (GEO study)

Genes (85):
ABCB4 AHSP AICDA ALAD ARHGEF38 BCL2L15 BEX2 C4BPA CARD6 COL16A1 CYB561 DOC2A ENO1 ESPN FGL1 FICD FNDC9 FOSB GAS2L2 GEMIN2 GLP1R GOLGA5 GOLM2 GRIK4 GTF3C3
H4C11 HIGD1C HOXD4 IGF2BP1 IQCF5 IRX5 ITIH4 KLC3 KLHL30 KRT6B MC5R MCRIP2 MMP11 MT4 NEUROG2 NIBAN3 NKPD1 NKX6-2 PDIA2 PFKFB1 PLA1A PLEK2 PLS3 POLN POLR1G
PPM1N PROCR PSORS1C2 PTGDR PTPN3 RGCC RPL39L RUNDC3B SDSL SFN SLC2A9 SNX33 SPA17 SPRED3 SYBU TAB3 TAGLN TCFL5 TEKT1 TEX22 TFAP2D TMBIM1 TMEM14A TMSB15A TNFRSF25
TNNC1 TRIM10 TUSC1 UBL7 UCN VGF WNK4 XPNPEP3 ZBTB12 ZFP90

Experiment: POU4F1 KO MOUSE GSE19997 CREEDSID GENE 2108 DOWN
